Experiment: NCOA2 KO MOUSE GSE55002 CREEDSID GENE 199 UP
Species: Mus musculus (genes given as human orthologs)
Database: ChEA3 benchmark signatures
Content: genes that go up after a single transcription factor is knocked out, knocked down or overexpressed (GEO study)

Genes (152):
AASS, ABCG2, ACSL4, ACYP2, ADIPOQ, ADORA1, AGXT, ALAS1, ALAS2, ALDH1B1, APOA4, APOC2, AQP4, ARL6, ASL, ASNS, ATF5, BEX4, BMPER, CCDC120, CCDC122, CD36, CDH1, CFAP36, CFD,
CIB3, CIDEA, CIDEC, CLYBL, COL4A2, COL4A5, COMTD1, COQ7, COQ8B, COX8BP, CPT1A, CYP8B1, DBT, DENND2B, EMCN, ESM1, ETFBKMT, ETNPPL, FABP4, FAM3C, FFAR4, FHIT, FITM1, FTCD, FUOM,
G0S2, GAL3ST1, GNAT1, GPC1, GPRASP3, GPX3, GPX6, GSTA1, GSTA2, GSTP1, GSTT2, GUCY2C, H1-2, H2BC21, HAL, HEXD, HSD17B10, HUNK, IFT70B, IGFBP3, IGFBP5, INHBB, ITIH5, IVD, KCTD15,
KRT23, LAD1, LAMB3, LDB1, LONRF1, LPL, LRTM2, LYVE1, MAT1A, MCRIP2, METTL15, MTERF2, MTHFD1L, MYH10, NAT8, NEAT1, NNMT, NQO1, NREP, OLFM3, OLFML1, OLIG1, OMD, OPLAH, PARP3,
PFAS, PGM3, PIGP, PIR, PLSCR2, PPA1, PPIF, PREX2, PRXL2A, RAB34, RBP1, RDH5, RGS5, ROBO1, ROGDI, RPGR, RTP3, S100A10, S1PR5, SAA2, SACK1F, SALL2, SDS, SLC13A2, SLC22A3,
SLC27A1, SLC36A2, SLC39A5, SLC43A1, SLC6A16, SLC7A2, SMARCA2, SMIM8, SNORD47, SPSB4, STK11IP, SUSD4, TCEAL8, TDO2, TFF3, TMEM120A, TMEM88, TPI1, TREH, TRIM29, TRPM4, TSKS, TTC39A, TUBA8, TUBGCP2,
UCP1, ZBED5
